Organism: Homo sapiens
Source: CM4AI KOLF21J CRISPRi Gene Perturbation Atlas, Harmonizome

Up-regulated genes (214):
RUMY2, CIMIP2A, SKOR2, FNDC9, RAPSN, KBTBD6, DRC5, ARHGEF15, VNN1, LILRB4, GOLGA8K, PDK4, ZSCAN22, LITAFD, SP100, AKR7A3, IFIT1B, SLCO1C1, TSPAN1, PSMA8, NPIPA8, TMEFF2, DNASE2B, OR2A7, CD79A,
NLRP14, TRPM5, LVRN, KRTAP13-4, LINS1, PGM5, TMEM225B, BCL2A1, LCNL1, RSAD2, OR14A16, TBX22, SMIM21, SLCO2B1, RBM20, ZIC4, PTH1R, FOXC1, SLITRK1, SCGB1A1, APOB, C10orf90, MLN, DNAAF8, OR56A4,
CD8A, CFAP74, GET4, LGALS7B, KLHL31, ARL9, PCDHGB1, TBXT, GP1BA, EOMES, IRGM, LHX2, FAIM2, TNK1, TCF21, IZUMO3, OR52P1, TKFC, IQUB, SERPINB8, OCM, FCGR2A, FOXG1, LOC124903317, RTN4RL1,
CD28, SCEL, SLC39A5, RGS16, PRMT8, FABP1, SRMS, TNS4, GIPR, HS3ST6, MEAF6, PGC, WFDC8, ZNF70, PTGIR, SLC71A2, MS4A15, GPR52, GUCA1C, CCDC27, FRMPD1, UBE2U, GPR35, HHATL, KCNIP3,
IFT81, NOTCH2NLR, LAIR1, OTOP3, KDM4D, BPIFC, CXCL2, NOX3, NKX2-6, ITGBL1, TSC22D4, CYP2A13, IL2RA, TMEM91, TRAM1L1, PTGER1, MESP1, VAPB, STPG3, MS4A1, PAX7, PROZ, DUXB, PEX11B, MYOM3,
CAMK2A, TJAP1, CD163, WNT3A, PODN, PI16, SCNN1D, RERGL, MAP9, GFOD2, AANAT, ARG1, SAXO5, SDR39U1, SSX3, KRT86, ZFYVE21, ADAP1, ACSL5, PRDM9, SPDYE6, HAS1, MMRN1, TSPAN32, TMEM86B,
PASD1, ZNF620, TTBK1, SEZ6L, PDZK1, CD6, FCRLB, SMIM41, SLC22A7, SBSN, CCDC170, ZNF684, IDO2, ENPP6, OR52K2, VANGL2, TEX19, CIMIP4, NUPR1, SHCBP1L, SLC30A4, TAS2R43, ZMAT3, AKR1C2, CORO6,
TRAF3IP3, SLAIN1, NKX2-4, FNDC7, LRRC73, KLHL41, SLC28A3, IGFALS, BST1, FMO2, RGMB, MRAP, TPP2, FCRL4, GOLM1, HBZ, COL15A1, GOLGA8R, ISLR2, KLK14, CYP4A22, PON1, GPR179, DNAH8, CLEC4D,
ARHGAP15, GIMAP5, MMP10, ATOSB, LOX, PCDHB12, CFHR3, ANKRD30B, GORASP2, TMEM35B, DDX39A, ZNF728, IQCN, ATP2B3

Silenced gene: TMEM170A
